# Agonistic Tlr1 Tlr2 Mapk-Dependent GSE92744 1

Organism: Homo sapiens
Source: Enrichr library RNAseq Automatic GEO Signatures Human
Set type: genes differentially expressed between conditions of a GEO RNA-seq study

Up-regulated or higher (250):
SMAD7, ACSL4, DDX60L, SAT1, BTBD7, FBRS, ID2, OLIG1, PLTP, PIM3, MGLL, GNG11, TBC1D9, NDST2, IL1RN, MAML2, SWAP70, DNAJA1, PID1, IL10RA, ELOA, GPR137B, FOXO3, FNDC3B, CCL24,
ACSL1, LILRB1, ATP2A2, NFE2L2, MRPL52, TMEM165, VMP1, MAFB, DUSP6, RAB8B, B4GALT1, UGCG, DUSP16, TRAF3, GCH1, HTR7, LACC1, MLLT6, CCL3L1, NCOA2, PTGER4, TNFRSF1B, CCRL2, NINJ1, CCL3,
ATP11C, LACTB, IL2RG, SOS1, GDI1, ADA, S100A12, PSMA6, TXNRD1, NRP2, DUSP1, RAPGEF1, KANK2, ZC3H12D, CPEB4, LDLR, SLAMF7, SINHCAF, NBPF19, ZEB2, PPP1R15A, SPI1, PLXNA1, PEAK1, IER5,
MIDN, IRAK3, EBI3, SQOR, IL15RA, CD274, SDCBP, PLEK, TANK, IL4I1, SIRPA, CD40, RIPOR2, RAP1B, TIFAB, HERC1, SH3BP2, ETS2, PIP5K1A, SLC6A6, NFKBIE, PIK3AP1, PSTPIP2, CHMP4B, ST3GAL1,
ORAI1, CHST2, COQ10B, DRAM1, TBC1D17, ACTR3, SGTB, CRIM1, SLC30A1, SERPINB9, MIDEAS, ANPEP, CDKN2B, JADE2, ABCA1, KLF6, TTLL4, TCF12, TICAM1, CFLAR, TNFAIP3, DMXL2, PPP2CB, KDM7A, TP53INP2,
RNF111, NOTCH2, FEZ1, RND3, WDR1, DMXL1, MCTP1, ATG7, AKT1S1, ADM, SLC11A2, STX12, GRAMD1A, LIMK2, PDE4B, SBNO2, RNF144B, IGFBP4, CCL7, CD80, ATP6AP1, ANXA7, LSS, LYN, GSAP,
PFKFB3, RIN2, FTH1, C1orf122, TNFAIP6, PTAFR, TBC1D2B, TIMP1, ANXA2, TPM4, ZMIZ2, LIG4, DNAJB6, NRG1, CCL2, MARCKS, RIT1, TRIM36, ZHX2, ARSB, GPR68, KLHL5, RASGRP1, CDC42SE1, CD82,
SAMSN1, PTPRJ, RHOU, CCR7, TMEM123, FLOT1, STX11, OLIG2, ADAM17, UBE2Z, ZBTB10, POU2F2, CCL5, MCOLN2, CSRNP1, TLNRD1, PLK2, CDKN1A, IL6ST, ASAP1, VOPP1, ANXA5, ACOT9, ELL2, ATP2C1,
EPS15, NFE2L1, SERPINB1, NXF1, PDLIM5, SLC43A3, P2RX4, BCL3, MEF2A, SASH1, SELENOT, TCF4, C1orf21, H3-3B, CALM1, AQP9, TPRA1, THBS1, JUNB, NPTN, C6orf62, DYNLT3, UBAP1, FMNL3, LAMP3,
OPTN, PELI1, ARL8A, HIF1A, PCGF5, SEC22B, AGRN, BACH1, JUN, CCNYL1, PTPRE, AMPD3, ZC3H12A, CASP1, SRXN1, PEA15, CASP4, RGL1, MRAS, SUSD6, OSGIN1, KYNU, PKM, ANO6, PIM1

Down-regulated or lower (250):
ABCA2, ADCY9, ADD3, ADISSP, AK2, AKAP1, ALAD, ALDH3A2, ALG3, ANAPC5, APBA1, APEX1, APP, ASPNAT, ATIC, ATP23, ATP2A3, ATP2B4, ATP8B3, ATRN, BAZ2B, BMP8B, BRI3BP, C11orf21, C1RL,
C5, CA2, CABIN1, CACNA2D3, CAD, CAMK2G, CARHSP1, CASP2, CAT, CCDC125, CCDC88C, CCNA1, CCNG2, CCR2, CD300LB, CDC42EP3, CELF2, CERKL, CHD3, CHLSN, CISH, CLNS1A, CLSTN3, CLTCL1, CNTRL,
COL8A2, CRISPLD2, CXCR2, CXCR4, CYBRD1, DDX11, DGKD, DGKG, DHODH, DHTKD1, DNASE1, DUSP7, DYNLL2, EIF4B, ELOVL6, ELP1, EMB, EME1, EMILIN1, ERLIN1, ERMP1, ERP29, FAM117B, FAM217B, FLT3,
FUT7, GLT1D1, GMCL1, GNB5, GOLGA8J, GOLGA8N, GOLGA8R, GPD1L, GPR160, GSE1, GTF3A, HAL, HDAC3, HDAC4, HIRIP3, HLTF, HNRNPDL, IFT172, IL16, INTS10, IPCEF1, ITGA4, ITGA7, ITGAM, ITGB7,
KBTBD11, KCNAB2, KCNK10, KCTD15, KRI1, LAMP5, LDLRAP1, LMNB1, LMO4, LRP3, LRRC37A4P, LRRC45, LRRC8C, LSP1, LTB4R2, LZTS2, MAN2A2, MAP4K1, MAZ, MCEMP1, MEF2D, MFNG, MICAL2, MIS18BP1, MS4A4A,
MS4A6A, MTO1, MYB, NAA40, NASP, NCAPD2, NFE2, NGLY1, NHERF1, NHSL2, NLRC3, NREP, NUBP2, NUP210, OFD1, OSBPL5, OSGEP, P2RX1, P2RY2, P2RY8, PAN2, PARVG, PCM1, PDLIM1, PHACTR3,
PHF10, PIK3C2B, PINK1, PLCXD1, PLD4, PLPPR2, PLPPR3, POLD1, POLE3, POLG2, POLR1B, POLR2H, PPM1G, PPP1R3G, PRIM1, PRKACB, PRKAR2B, PRKX, PRLR, PSIP1, PSRC1, PTDSS1, PTK2B, PTPN22, PXK,
PYGL, RAB27A, RAB37, RAB3D, RAB44, RAI1, RASGRP2, RCC2, RFLNB, RGS18, RMND5A, RNASE6, RNASEH2B, RNASET2, RNF144A, RNF24, ROGDI, RP11-632K20.7, RPP40, RPS6KA4, RUNX2, SAPCD2, SEPHS2, SFMBT2, SHMT1,
SIGIRR, SKI, SLC15A4, SLC19A1, SLC1A4, SLC1A5, SLC22A15, SLC25A36, SLC38A1, SLC39A10, SLC43A1, SLC66A1, SNRNP25, SNTB1, SNU13, SORL1, SORT1, SOX12, SPECC1, SPTBN1, STK32C, STX18, SULF2, SYNGR1, TACC3,
TARBP1, TEX2, THRA, TIMELESS, TMEM109, TMEM131L, TOP1MT, TRAM2, TSPOAP1, TTC3, TTC7A, TUBA4A, TUBGCP4, UBXN2B, UCK2, UHRF2, USP48, VCL, VDAC3, WDFY2, WHAMMP2, ZBTB44, ZFP36L2, ZHX3, ZNF521

Study: GSE92744
